Set: BRD-K26127722
Species: Homo sapiens
Database: Harmonizome dataset LINCS L1000 CMAP Chemical Perturbation Consensus Signatures
Set type: small molecule perturbation
Association: gene-small molecule associations by differential expression of gene following small molecule perturbation
Measurement: gene expression by L1000 assay

Increased expression (171):
THAP12, OPA1, WWOX, ULK2, LPAR6, PLA2R1, TTC28, ZWINT, NMBR, SCARF1, WIPF1, BRIX1, TAS2R4, MFHAS1, CPQ, MAGEF1, PTPN12, KRAS, ZIC4, SOCS6, PPP4R1, ZNF135, NABP1, CST4, PTPRD,
ECT2, STAG2, EOGT, FZD1, AOAH, CSN2, NUP153, ARGLU1, ITM2B, MRPL3, SMC3, GSTCD, CDKN2AIP, SOS2, NFS1, PDE10A, CDYL, SUGP2, HMGN4, MID1, SETBP1, GIMAP4, DPYD, SOCS5, FADD,
AMOTL2, MEAK7, S100A6, YES1, NAA15, NEMF, POLD3, KMT5B, CCL4, CD244, ITGA1, LARS2, RASA2, DYNC1LI2, PSG9, NUP155, NAA40, S100PBP, PTP4A2, CST1, RRAGB, LRP5L, TRAF5, RAB28, CHST2,
ZMYND11, SMAD7, TOPBP1, MACROD1, RNPS1, ZNF148, RBL2, TBL1XR1, HGF, DUT, MARK1, KCTD14, IFNA6, BICRAL, CRIM1, FUBP3, CDC42EP3, ITGBL1, ATF1, DNAAF2, ZMYM4, LPIN2, TMEM80, PYROXD1, BMI1,
IL21, IL7, TAS2R14, MSH3, GIMAP6, SCARA3, NAV2, SENP7, TRAT1, OGFRL1, TRIT1, ARB2A, GLRB, TLE2, ELK3, KCNJ2, MS4A5, FBXL4, CLIP1, ZNF532, TRMT13, TBL1Y, TMCO6, SUPT7L, ERLIN2,
IBTK, CACNA1A, RCOR3, MAGI2, CYP24A1, LIPC, AP5M1, VEGFC, GRSF1, PCDH17, SLC25A13, NEK4, RRN3, PDE4D, FHIT, RAB7A, PCNX4, DUSP4, PRPS2, EPHA2, ZBED5, DHX15, IGFBP1, CYLC2, SETD6,
SLTM, PLPP2, ADAM9, SENP6, GRAMD4, UPF3A, AZF1, KCNJ12, SMAD2, KRT38, ELK4, ZBTB20, TRIM29, GNG10, GBP1, U2SURP, KEAP1, LMF1, RFC4, DPY19L4, ADGRF5

Decreased expression (256):
MYBL2, GNAI2, SLC29A3, AP2S1, VAPB, SSR4, PSMC4, ENTPD6, EFNA3, HYOU1, ZC3H3, WDR62, GFUS, ACOT7, P4HB, ATF4, CDKN1A, ABHD4, CACNB1, CARS1, ATP2B3, GMPPA, ATP13A2, PRDX6, FANCA,
NT5DC2, SLURP1, NANS, SCNM1, EEF1A2, RPS9, LMBR1L, MGAT1, COPG1, SLC35C1, DPF1, CACNB3, PPP6R1, PYY, MRPL18, L1CAM, SDF2L1, NAGK, POR, PAFAH1B3, TOX4, PEX2, ENDOU, IL22RA1, GRIK5,
HSPB1, DBNDD1, MRTFA, PDIA4, DCXR, AP1B1, EDC3, RAB4B, CIB2, TM4SF5, DNM1, CDK2AP2, SLIT1, CRELD2, CYTH2, NRBP1, NTSR1, LMAN2, PER1, SMARCC1, MYH7B, HSP90B1, JPT1, CHPF, TM7SF2,
ASAP3, JAM2, SUPT6H, HNF1A, PKMYT1, OAZ1, CAMK2A, MAPT, GORASP2, CLTB, CLPTM1, MXD3, POLR2J, GAS7, GPC1, NHERF1, EIF3K, BTNL8, SV2A, INSL5, KCNS1, AKR1A1, EFNA4, MBOAT7, COPE,
HSPA5, AAMP, CREB3, SLC1A5, RAB3A, TGM3, LMF2, CBX8, SEC13, CDK5, LAMTOR2, TNXB, COASY, EIF4A3, KDELR1, ADAP1, SYNGR2, TMED9, CALM3, PSMD8, TIMP2, OSBPL2, KLHL25, TOP6BL, S100G,
GUK1, SMPD3, LSR, PLP1, EIF4EBP1, RPS6KB2, KLK13, TRNAU1AP, RECQL5, MANF, HERPUD1, LIN37, SEC61A1, COX6A2, SIVA1, CASZ1, MOSPD3, NUDC, PSAP, UBE2O, DGAT1, ACOT8, PPIB, RPA2, GSTM1,
TGM5, ACAA1, SMPD2, AATF, LRCH4, CCNP, MAPK11, AHSA1, OGFR, ZNF384, TMED3, EPHB6, PTOV1, RABAC1, RHOG, SH3GL3, H2AC25, KIAA0513, SERF2, MARS1, FUT6, NKAIN1, GID8, FKBP4, HIF3A,
HSD17B4, NUCB1, TPH1, AUP1, TNNI3, SSR2, ETFB, PYGB, MKI67, PSMD4, VAMP5, MNMIP1, SAMD4B, ATP6AP1, ACVR1B, ARMC7, MYBPC3, PML, PLPPR2, ACTMAP, GFRA2, AAAS, LIG1, GPX4, SMG5,
SLC1A4, CETN2, SNAPC2, RRAD, MAP3K10, PLD2, CAPN5, TYRO3, CDT1, PTCRA, SND1, ABCD1, DOLPP1, ADRM1, CRELD1, KCNN1, GRK2, CHCHD7, GSTM2, CDHR5, CYP46A1, CS, SLC12A5, ZBTB48, LGALSL,
PDIA6, KCNK10, CBX4, PPP2R1A, GCAT, SLC4A3, SLC3A2, BORCS6, ATXN3, TECR, PHEX, CEBPA, COLGALT1, SYN1, SLC38A12, KLK15, ZNF79, SNED1, PIP5K1A, RIMS3, PIP4K2B, TM2D3, LZTS3, POLR2F, PRPF6,
NSFL1C, NBEAL2, MYH7, ANKZF1, PREP, CIDEA
